Organism: Homo sapiens
Source: Harmonizome dataset Tahoe Therapeutics Tahoe 100M Perturbation Atlas
Set type: drug perturbation
Association: gene-drug perturbation associations by differential expression of gene following drug perturbation
Measurement: gene expression by RNA-seq

Increased expression (100):
TXNRD1, ERO1A, NAMPT, FAM13A, ARRDC3, NGLY1, SPAG9, CES1, CANX, ZC3H11A, RBPJ, ELL2, GCLC, PTGS2, CYP24A1, ANO6, PJA2, OGA, ADAM17, REL, PUM2, AGO2, USP9X, BRWD3, KDM3A,
HELZ, SOD2, BIRC3, ZNF292, RICTOR, FHIP1A, ZFC3H1, HNRNPU, BTAF1, NCKAP1, UBA6, MKI67, WDR45B, ATAD2B, DDX6, TPD52, SUCO, PTPN12, SRP54, ATP13A3, CLTC, STRN3, JMJD1C, RAD21, ECT2,
BRWD1, GPAT3, ERRFI1, KANSL1, DSCAM, PPP6R3, MDM2, UBR5, YWHAZ, WDR26, ZFR, PCBP2, SLC5A3, ARL5B, TM9SF3, RNF145, MINDY2, ETS1, DDX17, MXI1, ARL6IP1, HOOK2, TMTC2, MED13, MGAT5,
P4HA1, CYLD, TENT2, GNAI3, AP3S1, RAB6A, CUL3, TBK1, KDM2A, CREBRF, TMF1, ARID2, CHD1, EGLN1, NPTN, PPP1CB, PGK1, OGT, ZBTB1, CTNNA1, RLIM, PPP3R1, PPP4R3B, MYO1B, NEK7

Decreased expression (100):
GAPDH, EGFR, TMSB10, PTMA, ACTG1, S100A10, EGR1, RPL35A, FTL, TPT1, PTPRM, THSD4, CST3, RPL37A, INTS6, NDRG1, RPS3, RPS25, CEACAM6, RPS6, MCL1, RPS8, RPL31, RPLP1, MT2A,
PKM, SEC61G, ASPH, S100P, PITPNC1, ANXA2, CEACAM5, RPS12, RPS29, RPS17, RPL34, SHANK2, RPL11, IFI6, FNDC3B, RPL37, ANKRD12, RPS23, KCNMA1, ZSWIM6, CAV1, RPS24, HSP90AA1, KRT7, HERC4,
CALM1, RPS27A, RPLP2, PDLIM5, HMGA1, HLA-B, B2M, PHLDB2, AGAP1, RPS27, IGFBP3, EIF1, GNAS, KRT18, CD55, CXCL8, ARIH1, RPL19, RPL30, RPS19, MYO1D, PABPC1, POTEF, RPS14, NABP1,
CUX1, RPL36, P4HB, IER3, SCEL, MYL12A, RPL23, RPL5, VCL, RPS13, AREG, YWHAB, LDHA, S100A11, S100A6, S100A9, RPL9, UQCRB, WASF2, LOC102724023, SERF2, CMIP, LMO7, FUS, HSP90B1

Set: Vandetanib_NCI-H1573
Vandetanib perturbation in NCI-H1573 cell line (Tahoe Therapeutics)
